Gene set: CPC006 HCT116 6H-BRD-K66792149-11.1
Species: Homo sapiens
Database: Enrichr library LINCS L1000 Chem Pert
Set type: genes differentially expressed after treatment with a drug or compound
Resource: https://clue.io/

Up-regulated or higher (104):
ABCA1, ACTL7B, ACTL8, ADH5, ADRA1A, AHCYL2, ALDOB, AMACR, ANKRD12, AP1M2, APEH, AQP1, ARPC2, ASB4, ASCC3, ASRGL1, ATG9A, ATP2B1, ATP2B2, AVEN, AZGP1P1, BATF, BCLAF1, BHLHE40, BNC2,
C11orf71, C6orf62, CACNG5, CALM1, CAPN10, CAPZA2, CARMIL1, CASKIN2, CASP1, CCHCR1, CCNF, CCR9, CD40, CD81, CD86, CDHR1, CDKN2A, CEP104, CEP72, CGGBP1, CHD8, CLN3, CMPK1, CPNE3, CPNE6,
CREB3L1, DNAI2, EP300, EPB41L2, ERAP1, ERBB3, ERGIC3, ERLIN1, ESR1, EZH2, FAM234B, GJB3, GNG5, GYS1, HEBP1, HEY1, HLF, HLTF, HNRNPF, HTR5A, IL16, IL21R, ITGB2, ITGB5, JPT2,
KCNK5, KCNQ1, KHDRBS3, KLHL27, L1CAM, LAP3, LILRB3, LOXL1, MAU2, MFNG, NUP214, OR10J1, PCCB, PCGF2, POLD4, PRPF18, PTPRF, RAB5A, RBMX, SASH3, SLC11A2, SLC27A3, SLC5A6, ST8SIA3, TCERG1,
TMEM59L, UBQLN2, UTP14A, ZNF33B

Down-regulated or lower (38):
ACTL7A AGPAT1 AKR1C1 ANK2 AP1S1 AP3S2 ARL3 ASPH ATF4 B4GALT7 BLNK BLOC1S1 CASP3 CD3E CFLAR CPOX CRK DNAH3 FEZ2 FGA FLNA FOXG1 HESX1 HTR3A ISL1
JMJD7 KCNK7 KDSR KIF3B KIR2DS5 PDE4DIP PTPRC RETREG2 RNH1 RPL39L STAT5B TDRD3 TIMCC
